Gene list: Ubiquitinated Soluble Proteins In The Brains Of WT Mice PMID31138642
Species: Mus musculus
Database: Enrichr library HDSigDB Mouse 2021
Study: PMID:31138642
Set type: gene signatures collected for Huntington's disease research
Resource: https://www.hdinhd.org/

Genes (90):
- Acot7 (acyl-CoA thioesterase 7)
- Add1 (adducin 1)
- Ahcyl1 (S-adenosylhomocysteine hydrolase-like 1)
- Ak1 (adenylate kinase 1)
- Aldoa (aldolase A, fructose-bisphosphate)
- Anxa6 (annexin A6)
- Ap2a2 (adaptor-related protein complex 2, alpha 2 subunit)
- Atp1a3 (ATPase, Na+/K+ transporting, alpha 3 polypeptide)
- Atp2b2 (ATPase, Ca++ transporting, plasma membrane 2)
- Birc6 (baculoviral IAP repeat-containing 6)
- Camk2a (calcium/calmodulin-dependent protein kinase II alpha)
- Camkv (CaM kinase-like vesicle-associated)
- Capza2 (capping actin protein of muscle Z-line subunit alpha 2)
- Cct6a (chaperonin containing TCP1 subunit 6A)
- Cdk5 (cyclin dependent kinase 5)
- Clic5 (chloride intracellular channel 5)
- Clip3 (CAP-GLY domain containing linker protein 3)
- Cmip (c-Maf inducing protein)
- Comtd1 (catechol-O-methyltransferase domain containing 1)
- Cops2 (COP9 signalosome subunit 2)
- Dcun1d1 (defective in cullin neddylation 1 domain containing 1)
- Ddb1 (damage specific DNA binding protein 1)
- Dlg4 (discs large MAGUK scaffold protein 4)
- Dock4 (dedicator of cytokinesis 4)
- Dync1h1 (dynein cytoplasmic 1 heavy chain 1)
- Eef1a1 (eukaryotic translation elongation factor 1 alpha 1)
- Eif5a (eukaryotic translation initiation factor 5A)
- Gcn1 (GCN1 activator of EIF2AK4)
- Glul (glutamate-ammonia ligase)
- Gng5 (G protein subunit gamma 5)
- Gpr37l1 (G protein-coupled receptor 37-like 1)
- Hip1r (huntingtin interacting protein 1 related)
- Hnrnpk (heterogeneous nuclear ribonucleoprotein K)
- Hspa1a (heat shock protein family A (Hsp70) member 1A)
- Hspa8 (heat shock protein family A (Hsp70) member 8)
- Htt (huntingtin)
- Insr (insulin receptor)
- Itpr1 (inositol 1,4,5-trisphosphate receptor 1)
- Kcna1 (potassium voltage-gated channel, shaker-related subfamily, member 1)
- Lancl2 (LanC (bacterial lantibiotic synthetase component C)-like 2)
- Lin7c (lin-7 homolog C, crumbs cell polarity complex component)
- Maob (monoamine oxidase B)
- Mblac2 (metallo-beta-lactamase domain containing 2)
- Mdh1 (malate dehydrogenase 1, NAD (soluble))
- Mfn1 (mitofusin 1)
- Mtx1 (metaxin 1)
- Nae1 (NEDD8 activating enzyme E1 subunit 1)
- Nap1l1 (nucleosome assembly protein 1-like 1)
- Necab2 (N-terminal EF-hand calcium binding protein 2)
- Nefm (neurofilament, medium polypeptide)
- Nup93 (nucleoporin 93)
- Pcbp2 (poly(rC) binding protein 2)
- Pfdn6 (prefoldin subunit 6)
- Pfkp (phosphofructokinase, platelet)
- Pgk1 (phosphoglycerate kinase 1)
- Pip5k1c (phosphatidylinositol-4-phosphate 5-kinase, type 1 gamma)
- Plcb1 (phospholipase C, beta 1)
- Ppid (peptidylprolyl isomerase D (cyclophilin D))
- Ppp2ca (protein phosphatase 2 (formerly 2A), catalytic subunit, alpha isoform)
- Prkar1b (protein kinase, cAMP dependent regulatory, type I beta)
- Prkcb (protein kinase C, beta)
- Psat1 (phosphoserine aminotransferase 1)
- Psma5 (proteasome subunit alpha 5)
- Pten (phosphatase and tensin homolog)
- Rac1 (Rac family small GTPase 1)
- Ranbp2 (RAN binding protein 2)
- Rhog (ras homolog family member G)
- Rpl3 (ribosomal protein L3)
- Rps13 (ribosomal protein S13)
- Rps17 (ribosomal protein S17)
- Sec14l2 (SEC14-like lipid binding 2)
- Sec23ip (Sec23 interacting protein)
- Septin11 (septin 11)
- Septin7 (septin 7)
- Sgtb (small glutamine-rich tetratricopeptide repeat (TPR)-containing, beta)
- Slc15a4 (solute carrier family 15, member 4)
- Smim14 (small integral membrane protein 14)
- Snap91 (synaptosomal-associated protein 91)
- Sptbn1 (spectrin beta, non-erythrocytic 1)
- St13 (suppression of tumorigenicity 13)
- Stxbp1 (syntaxin binding protein 1)
- Syn1 (synapsin I)
- Tnpo2 (transportin 2 (importin 3, karyopherin beta 2b))
- Tollip (toll interacting protein)
- Tpi1 (triosephosphate isomerase 1)
- Tubb3 (tubulin, beta 3 class III)
- Ube2r2 (ubiquitin-conjugating enzyme E2R 2)
- Ube3a (ubiquitin protein ligase E3A)
- Usp14 (ubiquitin specific peptidase 14)
- Vcp (valosin containing protein)
